# CPC019 A549 6H-BRD-K91145395-10.0

Organism: Homo sapiens
Source: Enrichr library LINCS L1000 Chem Pert
Set type: genes differentially expressed after treatment with a drug or compound
Resource: https://clue.io/

Up-regulated or higher (137):
- ITGB3 (integrin subunit beta 3)
- ERAP1 (endoplasmic reticulum aminopeptidase 1)
- CEP170 (centrosomal protein 170)
- ALDH18A1 (aldehyde dehydrogenase 18 family member A1)
- DDIT4 (DNA damage inducible transcript 4)
- PPP2R5A (protein phosphatase 2 regulatory subunit B'alpha)
- SYK (spleen associated tyrosine kinase)
- ITGA2B (integrin subunit alpha 2b)
- DPP3 (dipeptidyl peptidase 3)
- DBH (dopamine beta-hydroxylase)
- XK (X-linked Kx blood group antigen, Kell and VPS13A binding protein)
- APEH (acylaminoacyl-peptide hydrolase)
- PNLIPRP2 (pancreatic lipase related protein 2 (gene/pseudogene))
- AURKA (aurora kinase A)
- CD4 (CD4 molecule)
- VAV3 (vav guanine nucleotide exchange factor 3)
- FBLN1 (fibulin 1)
- EPHA3 (EPH receptor A3)
- CDC40 (cell division cycle 40)
- CA4 (carbonic anhydrase 4)
- XBP1 (X-box binding protein 1)
- EMC7 (ER membrane protein complex subunit 7)
- PHKB (phosphorylase kinase regulatory subunit beta)
- KAZN (kazrin, periplakin interacting protein)
- ARHGAP33 (Rho GTPase activating protein 33)
- CA6 (carbonic anhydrase 6)
- HDAC6 (histone deacetylase 6)
- DBI (diazepam binding inhibitor, acyl-CoA binding protein)
- SH3BP5 (SH3 domain binding protein 5)
- ATXN10 (ataxin 10)
- GNL3L (G protein nucleolar 3 like)
- EPS8 (EGFR pathway substrate 8, signaling adaptor)
- RBM6 (RNA binding motif protein 6)
- PMPCA (peptidase, mitochondrial processing subunit alpha)
- ELAC2 (elaC ribonuclease Z 2)
- PPIL2 (peptidylprolyl isomerase like 2)
- BICD2 (BICD cargo adaptor 2)
- PRKAR1A (protein kinase cAMP-dependent type I regulatory subunit alpha)
- NOS3 (nitric oxide synthase 3)
- ATXN2L (ataxin 2 like)
- AMACR (alpha-methylacyl-CoA racemase)
- KNL1 (kinetochore scaffold 1)
- FTSJ1 (FtsJ RNA 2'-O-methyltransferase 1)
- DOCK9 (dedicator of cytokinesis 9)
- COL4A3 (collagen type IV alpha 3 chain)
- ITIH3 (inter-alpha-trypsin inhibitor heavy chain 3)
- CERS4 (ceramide synthase 4)
- BCL10 (BCL10 immune signaling adaptor)
- CLTB (clathrin light chain B)
- BIRC2 (baculoviral IAP repeat containing 2)
- AAGAB (alpha and gamma adaptin binding protein)
- ARHGAP35 (Rho GTPase activating protein 35)
- NEU2 (neuraminidase 2)
- BAZ2A (bromodomain adjacent to zinc finger domain 2A)
- CARMIL1 (capping protein regulator and myosin 1 linker 1)
- RASGRP2 (RAS guanyl releasing protein 2)
- AOC2 (amine oxidase copper containing 2)
- ST3GAL6 (ST3 beta-galactoside alpha-2,3-sialyltransferase 6)
- CAV2 (caveolin 2)
- COL1A1 (collagen type I alpha 1 chain)
- B9D2 (B9 domain containing 2)
- RUVBL1 (RuvB like AAA ATPase 1)
- INF2 (inverted formin 2)
- ATP1A1 (ATPase Na+/K+ transporting subunit alpha 1)
- HEMK1 (HemK methyltransferase 1, mitochondrial release factors N(5)-glutamine)
- HTR5A (5-hydroxytryptamine receptor 5A)
- BTNL3 (butyrophilin like 3)
- EN1 (engrailed homeobox 1)
- ZNF821 (zinc finger protein 821)
- CACNB2 (calcium voltage-gated channel auxiliary subunit beta 2)
- AQP1 (aquaporin 1 (Colton blood group))
- ARHGEF16 (Rho guanine nucleotide exchange factor 16)
- DIPK2B (divergent protein kinase domain 2B)
- PAX8 (paired box 8)
- KCNJ12 (potassium inwardly rectifying channel subfamily J member 12)
- ATXN7L1 (ataxin 7 like 1)
- RAB5A (RAB5A, member RAS oncogene family)
- NR2F6 (nuclear receptor subfamily 2 group F member 6)
- LILRB3 (leukocyte immunoglobulin like receptor B3)
- BCR (BCR activator of RhoGEF and GTPase)
- AGL (amylo-alpha-1,6-glucosidase and 4-alpha-glucanotransferase)
- NPR1 (natriuretic peptide receptor 1)
- CLCNKB (chloride voltage-gated channel Kb)
- ATP8A1 (ATPase phospholipid transporting 8A1)
- LAMB4 (laminin subunit beta 4)
- AK2 (adenylate kinase 2)
- ADAM28 (ADAM metallopeptidase domain 28)
- EIF2B3 (eukaryotic translation initiation factor 2B subunit gamma)
- SPAG7 (sperm associated antigen 7)
- HSD17B11 (hydroxysteroid 17-beta dehydrogenase 11)
- FAM224A (family with sequence similarity 224 member A)
- COL19A1 (collagen type XIX alpha 1 chain)
- NIPSNAP1 (nipsnap homolog 1)
- ATP2C1 (ATPase secretory pathway Ca2+ transporting 1)
- GATM (glycine amidinotransferase)
- CFH (complement factor H)
- ILK (integrin linked kinase)
- CDC25B (cell division cycle 25B)
- APOE (apolipoprotein E)
- COL6A2 (collagen type VI alpha 2 chain)
- RAP1GAP (RAP1 GTPase activating protein)
- PPP2R5D (protein phosphatase 2 regulatory subunit B'delta)
- OAT (ornithine aminotransferase)
- ASMT (acetylserotonin O-methyltransferase)
- PMP22 (peripheral myelin protein 22)
- ARHGAP19 (Rho GTPase activating protein 19)
- CEP72 (centrosomal protein 72)
- CFAP298 (cilia and flagella associated protein 298)
- FBXL12 (F-box and leucine rich repeat protein 12)
- UTP25 (UTP25 small subunit processome component)
- ALG12 (ALG12 alpha-1,6-mannosyltransferase)
- DIMT1 (DIM1 rRNA methyltransferase and ribosome maturation factor)
- CSNK1A1 (casein kinase 1 alpha 1)
- TP53 (tumor protein p53)
- CLDN7 (claudin 7)
- EHD1 (EH domain containing 1)
- CCDC106 (coiled-coil domain containing 106)
- ADSL (adenylosuccinate lyase)
- BHLHE40 (basic helix-loop-helix family member e40)
- COCH (cochlin)
- CHMP1B (charged multivesicular body protein 1B)
- ARID5B (AT-rich interaction domain 5B)
- ADH5 (alcohol dehydrogenase 5 (class III), chi polypeptide)
- TALDO1 (transaldolase 1)
- ATF2 (activating transcription factor 2)
- SOX11 (SRY-box transcription factor 11)
- ASIC2 (acid sensing ion channel subunit 2)
- TANC2 (tetratricopeptide repeat, ankyrin repeat and coiled-coil containing 2)
- FOSL1 (FOS like 1, AP-1 transcription factor subunit)
- AGO2 (argonaute RISC catalytic component 2)
- CCR9 (C-C motif chemokine receptor 9)
- ADO (2-aminoethanethiol dioxygenase)
- BBS9 (Bardet-Biedl syndrome 9)
- NPBWR2 (neuropeptides B and W receptor 2)
- CCND1 (cyclin D1)
- PCLAF (PCNA clamp associated factor)
- PATJ (PATJ crumbs cell polarity complex component)

Down-regulated or lower (61):
AAK1, ABCC6, ACOX1, ACSBG1, ACTL7A, ADD3, ADI1, AK5, ANK1, ARID1A, ASPH, ASS1, ATP5MJ, AVEN, BMP15, C6orf62, CACNA1I, CASP1, CD7, CDK10, CDK16, CDK19, CEACAM5, COPS8, CYLD,
CYP2W1, DMAC2L, DOCK6, DSG2, DTX2, ECEL1, ERG, FASTKD1, FKBP4, FLAD1, GAL, GNAT1, GTF2E2, H2AC11, IFT122, IFT74, IL17RC, IL6ST, ITCH, ITGB4, JUN, KIR3DL1, KLHL26, KYAT3, MICALL1,
NFKBIE, NPAS2, NPR2, OPLAH, OXCT1, PDIA5, PRB1, SLC27A3, TADA3, UBE3C, ZMYND11
